STAT6 (DataSet_01_32)
Homo sapiens, KnockTF

Method: differential expression after knockdown or knockout of a transcription factor or cofactor; direction is not given

Most changed genes, in the source's order (500):
RNF125, GBP5, CLDN1, GBP4, TNFSF13B, GATA3, GBP1, LIMA1, S100P, CXCL10, LTB, DNAJC12, JAML, CXCR3, KLF2, RHOU, EPSTI1, FEZ2, PTGS2, HELZ2, KRT1, RRS1, RASGRP3, GIMAP7, ADGRV1,
LGALS1, NEK6, ATF5, RAP1GAP, IGSF3, SLC26A6, TRIB1, HRH1, QPCT, NKG7, GZMK, IRF1, WIPF1, ELAPOR2, ID3, SLAMF1, SH2B3, APOL3, AXIN2, GAB2, NDRG1, DUSP6, ID2, GNG4, BST2,
IL4R, LRRC32, IL17F, PRRX2, IGFBP4, LMNB1, TESPA1, IL24, TLR5, EPAS1, NDFIP2, ATXN1, TGFBR3, NCKAP1, BFAR, IL32, LY96, EOMES, PDE4B, NELL2, ST8SIA4, ADHFE1, TNFSF8, DACT1, TMEM71,
XBP1, CXCL9, SUSD3, CD2, NFE2L3, TTLL12, ARL4C, CTNNAL1, TXK, LST1, RELB, OXNAD1, HLA-C, RXRA, LGALS9, IL2RB, RDX, FCGBP, FTH1, SLC37A3, CAMK2B, MT2A, IRF7, FAM20B, EHD4,
CCND2, AHNAK, GLRX, HAPLN3, PLXDC1, CXCR6, SOCS2, AIM2, PIM2, NEXN, MT1A, PYHIN1, PRKCH, LMO4, CARD9, FBXO6, PRNP, EVI5, UBL3, PGM1, PLSCR1, P2RY11, CLEC2B, PYCARD, JARID2,
OSBPL1A, GAD1, CEMIP2, ABI3, TMEM88, KIFC2, IL7R, CCL3, HCAR1, SUSD4, MRPL58, PLCL1, BCL6, BATF, HAVCR2, PLXNA3, TP53I13, TRIM21, SATB1, PAQR8, TMEM41B, IL31, TUBA1A, TSPAN13, VWCE,
SAMSN1, CCL22, TMEM140, NCF4, VMP1, VCL, CCL20, LYN, TP53BP2, PRDM1, MICAL1, EGR1, PTGIR, UTP4, HBA1, CORO6, MUC1, RAMP1, GBP3, LIPA, HLA-DMB, HECA, PSMC4, H2BC5, NCALD,
RIPK2, TRAT1, SBNO2, SNORA70, AOAH, CD244, IFI35, THY1, PTPRCAP, SCAMP1, RELA, ACTN1, PECAM1, AEBP1, TPM2, SNORA33, CHI3L2, CMAHP, DPP4, KLF9, DRAP1, ETFB, RPL37A, TSC22D1, TMEM51,
SUMO2, GATD1, LAMP3, ZNF488, PACSIN3, YTHDF3, TSPAN14, DAPP1, SELENOT, STAMBPL1, DOCK9, PTPRO, GCA, PFN1, CTSV, SNORD31, UBE2L6, TMEM175, AKAP12, SIT1, HSBP1, MAPK6, DBN1, MAP3K14, LRRC8C,
NOG, MBD6, ISCA1, MTR, PPP1R3E, CNIH4, SNORD100, MAP4K5, RGS12, CD70, PRF1, GPT2, TST, HMGCR, WWC3, RECQL, CITED2, CASTOR3P, GNAI1, PARP10, CENPU, RIGI, GABARAPL1, TLR1, PITRM1,
SNORD4A, ADGRG5, NUDT14, MALT1, COX19, FNTB, NAPB, ETNK1, ACTA2, MSRB1, STIP1, SH2D3C, NSMCE1, KRT3, B3GALNT1, GSTM3, CCNG1, STAT3, TCP1, NIPSNAP1, STT3B, RPL13, SLC25A37, GTF3C2, SPRED1,
HDGFL3, PSMB10, GPR174, CLNS1A, WDFY1, NDUFC1, EIF2AK2, WDR97, SNORA64, CRLF3, CASP1, CDC50A, FNBP1, FAS, NDC80, PHEX, WFS1, GNA14, NINJ1, PLCG2, ZNF594, CFLAR, ITM2B, CAVIN1, LY6E,
MAL, NFATC2IP, CA2, TSLIG3C, TRAF3IP3, P2RX7, RPL27A, SNORD46, VAMP3, ANGPTL6, BSG, EXOC3, E2F4, LYSMD2, TAX1BP3, ORMDL3, CXCL8, RAD50, TAPT1, PRKRA, ANK3, AP1S1, GPSM3, KCNK12, HIVEP1,
INPP4B, EAF1, PTPN3, SLC41A1, SLC7A6, SIRT7, SMC4, ARMCX4, ZNF526, MSRB2, APPL2, PKIA, CTNS, PDLIM1, PIK3CB, ADGRE5, MAD2L1BP, NAA38, TPCN2, DYNC1LI2, DIDO1, ARHGEF1, KLHL42, CCL25, ATF6,
CTSW, ELMO2, KCTD15, TOMM40, CLIP3, LRP5L, PKM, CKS2, ZC3HAV1, ESPL1, FCER1G, DRC4, MTDH, TNFRSF10A-DT, BNIP3, ZNF438, NUCB1, LMOD3, CIP2A, SNRPD3, NOSIP, CAPNS1, ANKDD1A, SSBP3, RPA1,
GPD1L, SORL1, S100Z, PRKAR2A, PLCH1, NETO2, SLC66A2, ITK, UCP2, GP1BB, DDB2, NAGPA, ZNF286A, SFXN1, HPCAL1, ATG7, HLA-A, MTX3, INSIG1, LRRC14, RABL3, MLYCD, STX11, PNPO, TCF7,
ADGRA3, PSMA6, IKZF1, ZBP1, USP38, LEF1, CDK2, CEP95, AP4B1, EEF2KMT, HARS1, COPZ1, PLAGL2, BCL9L, BIVM, ISY1, BRMS1L, ZNF175, RNASEH2B, PSMD8, MRPL19, CDC42, RPL39L, SPP1, AHSA2P,
ROCK2, ZMYM5, POFUT1, CCNI, APIP, ATP6V1A, BTLA, KHDC4, PDCD10, TRAFD1, TDG, PTPRE, STX8, RCL1, TREML2, POMGNT1, TMEM87A, TBKBP1, GCSAM, MMP10, CCDC102A, FGD3, NMD3, HEBP2, CD47,
RNF38, RENBP, CORO1A, DPYD, NOTCH1, GUSB, PLEKHG2, RECK, SLC35G2, GLA, VIPR2, DDX19B, NCSTN, ZDHHC8, PLPP1, NCLN, RHOF, VPS54, IFNGR1, KLRK1, PHF5A, NLN, FKBP14, ENO2, CDKN2D,
CORO2A, SP1, SLC16A11, DNAJB9, CBLB, SAP30, CES2, B3GNT5, KLHL6, CREB3L2, ZNRF3, FOXN2, TIPE2, TBK1, ZNF706, PKD2, MRC2, PHF10, PARP4, SAT1, SF1, PXN, PNRC2, MAT2A, KIAA0040
